Organism: Homo sapiens
Source: Enrichr library LINCS L1000 Chem Pert
Set type: genes differentially expressed after treatment with a drug or compound
Resource: https://clue.io/

Up-regulated or higher (34):
NRG1 CRB1 CACNA1I DTNA DYNLT1 IL16 DPF2 CELA2B BBX CDC14B CTRB2 CEP68 ITGA2B CYP2A6 ATP6V0A1 PNLIPRP2 HLA-DRA PPP2R5D C2orf68 CLU APMAP C6orf62 SYNRG HAVCR1 CCND3
FOXN1 VIPAS39 PTK2B FAM234B ENPP1 DNPH1 TMEM230 GTF2E2 OSM

Down-regulated or lower (33):
ACRV1, BMAL1, CALM1, CAPZB, CDC45, CMKLR1, CXCR4, CYP1A2, DEFB1, EIF1, ELAVL1, EPB41L1, FGFR3, FST, GABBR2, GRIN1, IL1B, IL22RA1, JADE2, KAZN, KCNQ1, NBR1, NCR3, NRAS, PDE4DIP,
PLEKHH3, RPAP1, TRIB1, TRIB3, TRPM3, TSPAN3, UGGT1, ZSCAN2

Set: CPC008 A375 6H-BRD-K54687541-10.0
